Organism: Homo sapiens
Source: Harmonizome dataset CMAP Signatures of Differentially Expressed Genes for Small Molecules
Set type: small molecule perturbation
Association: gene-small molecule associations by differential expression of gene following small molecule perturbation
Measurement: gene expression by microarray

Increased expression (100):
ABCA1, ADARB1, ADD3, ARHGEF11, ARL4C, ASAH1, ATXN2, AXL, BAIAP2, BATF, BEX1, BIN1, BMP6, CAMK1G, CAMSAP2, CCDC40, CCL20, CD38, CD44, CD86, CDK16, CFLAR, CHD3, CHN2, CIITA,
COL4A2, CPD, CPNE3, CREM, CTNND1, CTSB, DNAH17, DOCK4, DUSP1, DUSP4, EPB41L3, FOS, FTH1, FTH1P5, GAB2, GABARAPL1, GEM, GK, GPR183, GPSM2, GUCA1B, H2BC5, HLA-DRA, HOMER1, IFI30,
IL2RB, ISG20, KAZALD1, KRT2, KYNU, LINC00312, LXN, MALT1, MCAM, MX2, MXRA8, NEAT1, NEMP1, NR4A2, NR4A3, OLR1, PDE4B, PDE4D, PECAM1, PLCB1, PLSCR1, POR, PRKAG2, PTGDS, PTPN22,
RAB31, RASAL1, S1PR4, SAMSN1, SAT1, SATB1, SDC2, SGK1, SH2D2A, SH3BP5, SH3TC1, SIPA1L1, SLC16A10, SMOX, SPTAN1, SYNGR2, TCTN1, THBS1, TIMP1, TNFAIP1, TNFRSF21, WIPI1, WNK1, ZFYVE16, ZFYVE9

Decreased expression (100):
ABCE1, ADRB2, AGPAT5, ALDH18A1, ASNS, ATP5MC1, BATF3, BRIX1, BYSL, C11orf68, C3AR1, CA2, CCDC86, CCL2, CD302, CDC42EP3, CEBPZ, CHAC1, CHST12, COA4, COA7, COQ8A, CTH, CTPS1, DCPS,
DDX21, DRC8, EBNA1BP2, EIF4EBP1, ENDOG, EXOSC5, FAM216A, FAM222B, FAR2, GADD45A, GLRX5, GSAP, HEATR3, HIRA, HMBS, HOPX, HSPB1, IARS1, IFRD2, KBTBD11, KIF21B, MRPL12, MRPL4, MRTO4, MYBBP1A,
MYC, NCF1C, NDUFAF4, NHP2, NIP7, NME1, NOC3L, NOP14, NUDT1, ORM1, PFAS, PFDN2, PIN1, POGLUT1, POLR3E, PRDM13, PSAT1, PSMG1, PSTPIP2, PUS1, PUS7, RIOX2, RPIA, RPL39L, RUVBL1,
SCO2, SDHAF3, SEH1L, SIGMAR1, SLC39A14, SLC7A7, SRM, STRA13, TFB2M, TIMCC, TMEM267, TNF, TOE1, TRIB3, TRIM13, TTC27, TXLNA, UNG, WDR12, WDR3, WDR43, XAF1, YARS1, ZNF136, ZNF8

Set: dihydroergocristine-1745
